BD-02-US28_0.01uM
Homo sapiens, Harmonizome dataset NIBR DRUG-seq U2OS MoA Box Gene Expression Profiles

Dose=0.01uM, Nvp-qav-680, Angiogenesis Inhibitors;Apoptosis Inducers;Nicotinamide Phosphoribosyltransferase (NMPRTase) Inhibitors targeting PTGDR2 (Novartis, 11508736)

Link: https://pubchem.ncbi.nlm.nih.gov/compound/11508736
Set type: drug perturbation
Association: gene-drug perturbation associations by differential expression of gene following drug perturbation
Measurement: gene expression by RNA-seq

Increased expression (2):
JPT1, THOC6
